GET3
Homo sapiens, Harmonizome dataset CM4AI KOLF21J CRISPRi Gene Perturbation Atlas

guided entry of tail-anchored proteins factor 3, ATPase (NCBI Entrez Gene Database, 439)

Set type: gene perturbation
Association: gene-gene perturbation associations by differential expression of gene A following perturbation of gene B
Measurement: gene expression by RNA-seq

Increased expression (268):
FPR3, CYP2E1, NCMAP, CAMP, BTK, ZEB2, MUC1, LNX2, TMEM240, HGF, SOX10, DPEP1, LMO2, OR52A5, HEATR9, IGFL3, ZNF99, SLC22A16, ZNF517, NTRK2, HLF, ZNF285, CD6, GRHL1, TXLNB,
HTR6, SLC5A9, SLC5A4, PAX7, ARHGAP36, CA10, ZNF324B, DLX4, F2, NUDT18, S100A2, SPINK13, SPINK14, HBM, LGALS9, ITGB1BP2, LUZP4, MS4A15, USP50, PTGER3, ADAM33, C6orf58, HSD3B7, GDNF, FAM86B2,
GYPE, GPR21, FAM221B, SUSD2, TRPV2, F7, GUCY2D, HMX2, HDC, SPATA31G1, PAN2, MLN, SLC2A4, APOBEC3G, PROZ, ASB9, PCP4L1, LY6K, UGT2B7, HTR3E, LEKR1, SLC22A8, HTRA4, MYH2, OPRM1,
CIMIP2C, IL6ST-DT, CIMAP3, C17orf113, PLPP4, EOLA1, TMEM271, MYOCOS, TMOD4, PCDHGA9, TNFRSF11B, OR10H5, ATP6V1G2, CNTN6, C1orf167, TACSTD2, ZIC1, TMEM233, TMEM235, PTP4A1, IDO2, DAO, TNFRSF19, SERTAD4, CCDC13,
C1orf87, TLR4, BHLHA9, PDE1C, STYX, PCDHGC4, PABPC1L2A, FMR1NB, OOSP1, VCX3B, RGS22, BARX1, BARHL1, OAF, GHRHR, HSPB6, PCDHB12, C5AR1, ZDHHC11B, BTNL9, HOGA1, INHA, SPINK9, TCIRG1, NPHS2,
CREG2, MRAP, SNX31, RANBP3L, C2CD4A, MAMDC4, C6orf163, PRAM1, PTGDR, HSPB7, SMYD3, DCAF12L1, KLF4, TTBK1, KRTAP5-11, MR1, GRIN1, CERS3, CDC20B, PCDHGA2, OR2F1, IL19, MOG, MSMP, GPRC6A,
HLA-DMB, ADAM12, ENO3, ZNF835, LRRC24, OR52N2, RAD9B, CFB, ART4, OR4D1, ATP10B, SEC14L4, CHI3L2, COL17A1, TAS2R20, CATIP, C20orf144, SST, HLA-DOB, VSTM1, MAOB, COL9A2, IP6K3, ART3, FAM110D,
SGK2, KIF19, PRCD, TMEM213, AHSG, ANXA9, ADAM20, PPP1R3C, LPA, PPP1R3D, ST18, HTR4, MED9, APCDD1, UEVLD, ABCA4, PRDM1, SPAG6, ANKRD44, STAP1, LHX6, TECTA, PFKFB1, ELL3, GRM2,
ACY3, IGFN1, GPNMB, C10orf90, KCNH3, BCAS1, SULT1C2, GPBAR1, POTEJ, PARP15, PTPN7, TADA3, AZIN1, TOX4, FAM3B, CAV2, SMNDC1, GTPBP6, OR2H2, G0S2, RASGEF1C, SLC35F6, STYK1, REPS1, AAGAB,
PTPRS, GPR183, RBM15, C6orf52, KIRREL2, RFT1, FBXW8, HABP4, BCL9L, FKBP10, UBE2C, KCND2, XPA, LHFPL1, CALD1, ZNF586, MINK1, RTF1, ZNF84, SERINC3, DNAJC10, NUDT3, MYCL, EML2, ACTL6A,
AACS, SLMAP, AKAP17A, RNPC3, KIF4A, NCAPG, HSPA8, PRELID3A, SYNPR, ARPC2, MED15, EXOSC2, LDAH, PEX1, PIGW, HEXIM1, CDC14B, ZFP41

Decreased expression (144):
LCP1 ADH6 MRO NPIPA2 SUSD5 CBY3 GLIS2 SH3RF2 SERF1A SLC22A4 NWD2 ZNF763 CD8B LRRC38 ADRA1A PUS7 NATD1 C2CD2L MMRN2 TSHR FBXO6 NPRL2 DSCAML1 LECT2 IGSF23
CSGALNACT2 GIPR ADPRHL1 EFNB1 ATP23 KIT TRIM69 ZBTB12 UBE2V2 LIN37 LACC1 RENBP C7orf25 GJA5 ACTL8 H3C4 PIERCE2 GREB1L SIGLEC10 BCL6B HFE RIN1 SIT1 UBQLN2 ANKRD65
GABRR2 BUD13 IL18 SCARF1 CDC42BPB RND1 FOXP2 OR3A2 MEIS1 PPP1R14A L3HYPDH RAB3A ZNF669 GTF2IRD2B RXRB CPTP ZNF177 NDC80 FBXO25 SLC25A10 SYNDIG1 PRKAB2 MECR P4HA3 TCERG1
NSUN7 PXDNL SRGAP2 NRDE2 ANXA11 SPINT2 SLC25A13 CHST11 FUT4 PNPLA7 CCDC34 MREG CSNK1G1 TNIK RBBP9 SNW1 INSIG2 MRGPRF ITGAE ST3GAL5 CFAP91 AARD MPG C1orf216 NRK
ARHGEF1 LIPT1 LAT2 ETFA SFRP1 CERS5 PI4KA PGRMC1 ADAM17 C1orf35 PIP4K2C ZNF696 SETX KIAA1958 GTF2H2 COMMD4 SRRD BUD31 ZNF250 LSM6 PPP1R15B STAU2 FUBP1 SETD3 M6PR
RAB3IL1 SLC4A10 TRIML2 RPS6KL1 TAF1C RIPPLY3 ZNF816 ASB18 ZSCAN16 CSNK2A1 MAP3K4 NEDD1 DEPTOR SIRT2 ATP8B2 SLC16A4 MTHFR IQGAP2 PPP1R26
